Organism: Homo sapiens
Source: Enrichr library LINCS L1000 Chem Pert
Set type: genes differentially expressed after treatment with a drug or compound
Resource: https://clue.io/

Up-regulated or higher (42):
JMJD7 NRXN2 DUSP7 INO80B CLEC16A NALF2 NEU2 IGHM OR7E47P KBTBD11 IL16 NR0B1 GPD2 OSBPL7 DDB1 DBI C6orf62 ADRA1A DYNC1LI2 TM6SF1 ATP2A3 IPO7 TANC2 LEPR CCL17
FUBP1 NR0B2 LMO4 KNG1 IDUA SOS2 BMP3 PLEKHH3 MARS1 TAF1D AK2 KDM4A GAPDH NFIB COL4A3 ATP6V0C GNL3L

Down-regulated or lower (15):
EMC7 DHRS2 ATP5PO LRP10 CIRBP CIB2 ASS1 CCL18 CDK5RAP3 CACNB1 BABAM2 WDR26 ARFIP2 PHGDH SKP1

Gene set: CPC014 PC3 24H-s1084-10.0
